# BRD-K88378636_withaferin-a_MCF10A_3_h_1.11_um

Organism: Homo sapiens
Source: Harmonizome dataset LINCS L1000 CMAP Signatures of Differentially Expressed Genes for Small Molecules
Set type: small molecule perturbation
Association: gene-small molecule associations by differential expression of gene following small molecule perturbation
Measurement: gene expression by L1000 assay

Increased expression (75):
ID4, MAOB, MLLT11, ITGAL, PMP22, GCLM, GLA, DNAJB4, RBKS, CPT1A, HSPA6, DNAJA1, EGR1, IL17RB, ME1, CAP2, CRP, TRIM24, HSPB8, SAT1, ARC, SLC27A2, NQO1, CHI3L1, DLX2,
SQSTM1, WFS1, CXCL12, FTH1, ZFP36, WNT5A, ENO2, FOSB, PEX11A, HMOX1, NEFL, EPHX1, KRT19, SMAD6, SEL1L3, CLDN10, DNAJB1, NCALD, BAG3, SPP1, PRDX2, SLC2A3, CDKN2C, SPATS2L, PIR,
FOXG1, HSPA1A, IGLL1, GUSBP11, PITX1, DHRS2, PIM2, SPRR3, 1060P11.3, CADM1, KIF14, MAGEA1, ATF3, RBM6, GPM6B, HSPH1, TXNRD1, CSRP2, PLIN2, GAD1, GABPB1, PPP1R15A, JMJD6, UGCG, ZNF589

Decreased expression (106):
ACKR3 ADH1B ADRB2 AHNAK2 AKT3 ALCAM AMIGO2 APOD APOLD1 AREG BASP1 CASP1 CAST CAV1 CCL20 CD24 CD44 CDKN1B CHST2 CLC COMP CPA3 CPE CSF2RB CTSK
CXADR CYP1B1 DCN DDIT4 DDX3Y DES DST DUSP4 EPHA3 EREG EVI2A F2RL1 F3 F5 FAP FBLN1 FBN1 FHL1 FXYD3 GADD45A GREM1 HBB HMGA2 HNRNPC HOPX
HOXA10 HOXA5 HPGD IER3 IGF1 IL1R1 IRS1 KCTD12 KLF9 KRT7 LDHB LRRC17 LUM LXN MAP3K5 MMP7 MYC MYL1 NFIL3 NFKBIA NR3C1 PDLIM3 PHLDA1 PLAT PLAU
PLN POSTN PSPH PTGS1 RGS10 RGS5 RIN2 SEMA3C SFRP4 SFTPB SIK1 SKAP2 SLC26A2 SLK SNAI2 SOX4 SPARC SPINK1 SULF1 TFAP2A TGFBR2 THBS1 TIMM9 TIMP3 TIPARP
TMEM158 TNNT1 TSC22D3 TSPAN8 VCAN VIM
